# CPC016 MCF7 24H-isotretinoin-10.0

Organism: Homo sapiens
Source: Enrichr library LINCS L1000 Chem Pert
Set type: genes differentially expressed after treatment with a drug or compound
Resource: https://clue.io/

Up-regulated or higher (75):
PTK2B, REEP4, POP4, PLCE1, WNT7A, MPP3, DHRS7, OR2W1, COL1A1, PLXNA1, IQGAP1, LHCGR, ARSD, CTNNA1, TP53BP1, CPD, TRIM13, PHKA1, ASIC2, MYO1F, IGF1R, RFC2, ITSN1, CLDN7, HK1,
APEH, NAV2, ATXN10, ZNF451, PPIL2, ID3, PPFIBP2, HSPA13, FOXF1, TG, PTPRA, GTF2H2B, ABCA1, ALDH18A1, ZNF148, CUL9, SLC29A1, PPP1R14B, IDH2, ARID5B, AKT1, ID4, IGFBP1, PPP2R5D, SLC19A4P,
ANXA11, ANGEL2, RAC2, WSB2, PKLR, CTRB2, CEP76, KXD1, FDFT1, CRY2, APIP, KCNK7, USP14, AGO2, PROS1, OGFRL1, NFATC4, CAV2, CELSR3, TMEM50A, EDA2R, ARID4B, CDKN2D, GAP43, ACSBG1

Down-regulated or lower (38):
- ZSCAN2 (zinc finger and SCAN domain containing 2)
- ARHGAP22 (Rho GTPase activating protein 22)
- NET1 (neuroepithelial cell transforming 1)
- ATP9A (ATPase phospholipid transporting 9A)
- WDR83OS (WD repeat domain 83 opposite strand)
- TAOK2 (TAO kinase 2)
- ZSCAN18 (zinc finger and SCAN domain containing 18)
- HLA-DRB6 (major histocompatibility complex, class II, DR beta 6 (pseudogene))
- GPR161 (G protein-coupled receptor 161)
- CAP2 (cyclase associated actin cytoskeleton regulatory protein 2)
- GSN (gelsolin)
- CD3G (CD3 gamma subunit of T-cell receptor complex)
- ALDH7A1 (aldehyde dehydrogenase 7 family member A1)
- HAGH (hydroxyacylglutathione hydrolase)
- ALDOC (aldolase, fructose-bisphosphate C)
- HSPA8 (heat shock protein family A (Hsp70) member 8)
- LSM14A (LSM14A mRNA processing body assembly factor)
- TFDP1 (transcription factor Dp-1)
- CLCNKB (chloride voltage-gated channel Kb)
- OR7E19P (olfactory receptor family 7 subfamily E member 19 pseudogene)
- NVL (nuclear VCP like)
- MAPKAPK5 (MAPK activated protein kinase 5)
- GNG11 (G protein subunit gamma 11)
- CCDC33 (coiled-coil domain containing 33)
- IFNA2 (interferon alpha 2)
- VAT1 (vesicle amine transport 1)
- IKBKB (inhibitor of nuclear factor kappa B kinase subunit beta)
- ZC3H7B (zinc finger CCCH-type containing 7B)
- CAPN9 (calpain 9)
- CA5BP1 (carbonic anhydrase 5B pseudogene 1)
- ADAM23 (ADAM metallopeptidase domain 23)
- PHGDH (phosphoglycerate dehydrogenase)
- ATP2A3 (ATPase sarcoplasmic/endoplasmic reticulum Ca2+ transporting 3)
- DNAH3 (dynein axonemal heavy chain 3)
- BEND5 (BEN domain containing 5)
- RASA1 (RAS p21 protein activator 1)
- ATAD2 (ATPase family AAA domain containing 2)
- ATP6V0E1 (ATPase H+ transporting V0 subunit e1)
